AA-71-XO01_1uM
Homo sapiens, Harmonizome dataset NIBR DRUG-seq U2OS MoA Box Gene Expression Profiles

Dose=1uM, CD38 inhibitor;CD38 gene inhibitor targeting CD38 (Novartis)

Set type: drug perturbation
Association: gene-drug perturbation associations by differential expression of gene following drug perturbation
Measurement: gene expression by RNA-seq

Increased expression (50):
- TRAP1 (TNF receptor associated protein 1)
- SNRPB (small nuclear ribonucleoprotein polypeptides B and B1)
- RPS27 (ribosomal protein S27)
- RPS15 (ribosomal protein S15)
- MVP (major vault protein)
- RPL35A (ribosomal protein L35a)
- VPS28 (VPS28 subunit of ESCRT-I)
- HSD17B10 (hydroxysteroid 17-beta dehydrogenase 10)
- EIF5AL1 (eukaryotic translation initiation factor 5A like 1)
- UBB (ubiquitin B)
- RPL37A (ribosomal protein L37a)
- COX6B1 (cytochrome c oxidase subunit 6B1)
- COX8A (cytochrome c oxidase subunit 8A)
- RPL18 (ribosomal protein L18)
- MPG (N-methylpurine DNA glycosylase)
- RPL38 (ribosomal protein L38)
- S100A6 (S100 calcium binding protein A6)
- HAGHL (hydroxyacylglutathione hydrolase like)
- NT5C (5', 3'-nucleotidase, cytosolic)
- ROMO1 (reactive oxygen species modulator 1)
- SNRPD2 (small nuclear ribonucleoprotein D2 polypeptide)
- MRPL24 (mitochondrial ribosomal protein L24)
- NDUFA9 (NADH:ubiquinone oxidoreductase subunit A9)
- RABAC1 (Rab acceptor 1)
- UPP1 (uridine phosphorylase 1)
- LGALS1 (galectin 1)
- RPL36 (ribosomal protein L36)
- RPL28 (ribosomal protein L28)
- DDAH2 (DDAH family member 2, ADMA-independent)
- NDUFB10 (NADH:ubiquinone oxidoreductase subunit B10)
- TIMP1 (TIMP metallopeptidase inhibitor 1)
- NSMCE1 (NSE1 component of SMC5/6 complex)
- MDK (midkine)
- PSMC3 (proteasome 26S subunit, ATPase 3)
- HMGA1 (high mobility group AT-hook 1)
- RPLP2 (ribosomal protein lateral stalk subunit P2)
- PHPT1 (phosphohistidine phosphatase 1)
- POLR2E (RNA polymerase II, I and III subunit E)
- M6PR (mannose-6-phosphate receptor, cation dependent)
- GAPDH (glyceraldehyde-3-phosphate dehydrogenase)
- MICOS13 (mitochondrial contact site and cristae organizing system subunit 13)
- NDUFA3 (NADH:ubiquinone oxidoreductase subunit A3)
- TUFM (Tu translation elongation factor, mitochondrial)
- C19orf33 (chromosome 19 open reading frame 33)
- MT1E (metallothionein 1E)
- RPL18A (ribosomal protein L18a)
- CARHSP1 (calcium regulated heat stable protein 1)
- TMEM109 (transmembrane protein 109)
- CDC37 (cell division cycle 37, HSP90 cochaperone)
- FAAP20 (FA core complex associated protein 20)

Decreased expression (38):
- RAB18 (RAB18, member RAS oncogene family)
- ATXN10 (ataxin 10)
- NMT2 (N-myristoyltransferase 2)
- EPB41L3 (erythrocyte membrane protein band 4.1 like 3)
- GCLM (glutamate-cysteine ligase modifier subunit)
- TPM1 (tropomyosin 1)
- MEAF6 (MYST/Esa1 associated factor 6)
- NDN (necdin, MAGE family member)
- MAGED1 (MAGE family member D1)
- EIF4G2 (eukaryotic translation initiation factor 4 gamma 2)
- SRSF9 (serine and arginine rich splicing factor 9)
- MOGAT2 (monoacylglycerol O-acyltransferase 2)
- TYMS (thymidylate synthetase)
- ADGRD1 (adhesion G protein-coupled receptor D1)
- TUBB6 (tubulin beta 6 class V)
- BCAP29 (B cell receptor associated protein 29)
- USP39 (ubiquitin specific peptidase 39)
- UBAP2 (ubiquitin associated protein 2)
- OLA1 (Obg like ATPase 1)
- SPARC (secreted protein acidic and cysteine rich)
- GGPS1 (geranylgeranyl diphosphate synthase 1)
- EIF1 (eukaryotic translation initiation factor 1)
- CAMSAP2 (calmodulin regulated spectrin associated protein family member 2)
- YWHAQ (tyrosine 3-monooxygenase/tryptophan 5-monooxygenase activation protein theta)
- ACTR2 (actin related protein 2)
- SLFN12 (schlafen family member 12)
- MAGEA3 (MAGE family member A3)
- ELOVL5 (ELOVL fatty acid elongase 5)
- CALML4 (calmodulin like 4)
- FSTL1 (follistatin like 1)
- KRT15 (keratin 15)
- UBE2O (ubiquitin conjugating enzyme E2 O)
- BEST1 (bestrophin 1)
- EI24 (EI24 autophagy associated transmembrane protein)
- CCZ1B (CCZ1B vacuolar protein trafficking and biogenesis associated)
- LRRC37B (leucine rich repeat containing 37B)
- PUM3 (pumilio RNA binding family member 3)
- CCN2 (cellular communication network factor 2)
